CA-06-FY97_0.1uM
Homo sapiens, Harmonizome dataset NIBR DRUG-seq U2OS MoA Box Gene Expression Profiles

Dose=0.1uM, 1-Methylcyclopropyl 4-(((5-(4-((3-(azetidin-1-yl)propyl)sulfonyl)-2-oxopiperazin-1-yl)pyrazin-2-yl)oxy)methyl)piperidine-1-carboxylate, Glucose-Dependent Insulinotropic Receptor (GDIR, GPR119) Ligands targeting GPR119 (Novartis, 57930109)

Link: https://pubchem.ncbi.nlm.nih.gov/compound/57930109
Set type: drug perturbation
Association: gene-drug perturbation associations by differential expression of gene following drug perturbation
Measurement: gene expression by RNA-seq

Increased expression (7):
- TIMM8B (translocase of inner mitochondrial membrane 8 homolog B)
- RPS28 (ribosomal protein S28)
- S100A2 (S100 calcium binding protein A2)
- S100A6 (S100 calcium binding protein A6)
- COLEC11 (collectin subfamily member 11)
- RPS29 (ribosomal protein S29)
- RPS13 (ribosomal protein S13)

Decreased expression (6):
- MEPCE (methylphosphate capping enzyme)
- DHRS2 (dehydrogenase/reductase 2)
- SEMA3F (semaphorin 3F)
- NME1-NME2 (NME1-NME2 readthrough)
- SLC39A13 (solute carrier family 39 member 13)
- CLU (clusterin)
